Organism: Mus musculus
Source: Enrichr library RNA-Seq Disease Gene and Drug Signatures from GEO
Set type: genes differentially expressed between conditions of a GEO RNA-seq study
Resource: http://www.ncbi.nlm.nih.gov/geo/

Up-regulated or higher (498):
Acot2, Odc1, Slc8a1, Nedd4, Tns1, Serpinh1, Lars1, Cct3, Tulp4, Dnaja2, Syne2, Fbn1, Tent5c, App, Nopchap1, Tpm1, Serbp1, Rps3a1, Myh6, Clip1, Pfn1, Rcan2, Pmm1, mt-Co2, Ipo5,
Bsg, Ccdc107, Cds2, Hnrnpu, S100a1, Wwtr1, Tln1, Cyb5r1, Sqstm1, Myoz2, Myom2, Aldh18a1, Rnf213, Trim54, Rps17, Ppfibp1, Sars1, Parm1, Srl, Bltp2, Psmd8, Arhgef12, Cst3, Rtn4, Glul,
Uba52rt, Xpot, mt-Nd1, Eif4b, Aqp1, Usp24, Myl7, Tnpo1, Eif3c, Igfbp5, Pgam1, Birc6, Rpl13, Pdk4, Rps9, Afg3l2, Itgb1, Eif2s2, Rps15, Nars1, Qki, Rps2, Popdc2, Acta1, Npm1,
Fat1, Svep1, Hsp90aa1, mt-Nd4, Slc25a5, Cdh5, Rpl19, Atp5f1b, Ctsd, Zbtb20, Gnas, Ankrd1, Serpinb6a, Macf1, Asns, Gm10275, Rpl8, Tmem72, Clic5, Rpl3, Fbxo40, Dennd5a, Tuba1b, Gys1, Ccnd2,
Clic4, Cox4i1, Tubb5, Rpl24, Fhl1, Tubb4b, Gm15500, Scn5a, Noct, BC005537, Myo18a, Idh3a, Tnnc1, Slc25a39, Cnbp, Trak2, Atp5f1a, Dmxl2, Atf4, Hspa9, Nppa, Myl9, Rpl6, Ghitm, Atp1a1,
Gyg1, Col4a1, Heg1, Tpt1, Actn2, Insr, Ndrg4, Epb41, Rpl10-ps3, Gsto1, Cct5, Fstl1, Rapgef1, Acox1, Msn, Sptbn1, H1f2, Akap6, Rpl15, Gsn, Oxct1, Eif4g2, Ubr4, Srrm2, Nrap,
Got2, Map1b, Eng, Nceh1, Mprip, Slc25a4, Atp5f1c, Timp3, Cox8a, Mbnl1, Cat, Ctsb, Cryab, Rplp0, Tcf25, Nisch, Acadl, Agap1, Rps3, Pgm5, Hba-a2, Arhgdia, Txnip, Hspb8, Fads3,
Rps11, Nme2, Lmna, Ctsl, Mybpc3, Grip2, Vdac3, Col1a2, Uck2, Gpx3, Amfr, Eef1a2, Rpl26, Canx, Cox6a2, Rpl41, Prune2, Dync1li1, Hif1a, Plec, Fry, Pam, Rpl23a, Map4, Gapdh,
Dstn, Fth1, Vdac1, Pkm, Postn, Myom1, Cox5b, Osbpl8, Vdac2, Kif1b, Myh9, mt-Nd6, Golga4, Hspa5, Mgp, Pde4dip, Rps6, Eno1, Hk1, mt-Atp6, Arhgef2, Vim, Serpine1, Dkk3, Immt,
Pi4ka, Vps13d, Rps12-ps3, Ddx3x, Cdc42, Hectd1, Ldb3, Rack1, Myo1c, Ddb1, Kif5b, Actg1, Ppp1cb, Zyg11b, Hdlbp, Gpi1, Synpo2l, Rpl4, Btf3, Ccn2, Ptprb, Sptan1, Col8a1, Plxnb2, Rpl18,
Rpl17, Mfn2, mt-Atp8, Acadvl, Inppl1, Rps8, Dsp, Ptpn11, Eef2, Itm2b, Cd93, Nucleolin, Col4a2, Bmp10, Calu, Gdi2, Ubc, Huwe1, Ctnna1, Rpl18a, Igfbp7, Etf1, Atp11a, Rpl7, Nfe2l1,
Ipo7, Hspb1, Ogdh, Ddx5, Hbb-bs, mt-Nd5, Pakap, Akr1a1, Gm28438, Ttn, Ltbp4, Ube2d3, Myl4, Cfl2, Esd, Cpt1b, Atp5f1d, Cluh, Uqcrc1, Pgm2, Nabp1, Picalm, Wnk1, AI314180, Tnnt2,
Vwf, Fabp3, Alas2, Hba-a1, Rpl21, Lamp1, Nfib, Phf10, Lrp1, Gm42927, Shmt2, mt-Co1, Aco2, Rps14, Il6st, Hadha, Eif5, Ubr5, Psap, Hsp90ab1, Mfge8, Pabpc4, Txnrd1, Eif5a, Bgn,
Myl12a, Maoa, Rpl7a, Pygm, Herpud1, Eef1g, Ehd4, Gpx4, Atf6, Phgdh, Prkar1a, Nid1, Rpl32, Svil, Obscn, mt-Nd4l, Ugp2, Pkp4, Pacsin2, Slc38a2, Rplp1, Grn, Niban1, P4hb, Nppb,
Aars1, Prdx6, Rpl23, Casq2, Eif4ebp1, Grb10, Cox6b1, Rad23b, Dst, Gbe1, Eef1a1, Iars1, Psmd2, Rpl13a, Rps24, Fbln2, Tbx20, Dcn, Flnc, Sorbs2, Mef2a, Usp9x, Ogt, Pgk1, Arhgap31,
Ivns1abp, Tmbim6, Lamp2, Atp1b1, Lonp1, Creb5, Pdha1, Rgs5, Serf2, Crybg3, Ftl1, Mthfd2, Tpi1, Xirp1, Lrrc58, Stab1, Gask1b, Hnrnpk, Tpr, Dag1, Lamc1, Rpsa, Chd4, Mdh2, Col3a1,
Eprs1, Ahnak, Got1, Tgm2, Dmpk, Csnk1a1, Eif4g1, Uba1, Col1a1, Hspa8, Aldoa, Rps4x, Myh7, Bmpr2, Ehbp1l1, Akt1, Slc6a6, Pdhb, Eif4a1, Herc2, Lgals3, Kif1c, Hspa4, Pecam1, Fn1,
Slc38a6, Flna, Vcp, Snd1, Dmd, Strn, Rps5, Cltc, Actb, Ppia, Dync1h1, Igf2r, Fam120a, Gars1, Pygb, Cdv3, Sparc, Chchd10, Pafah1b1, Usp47, Wdr1, Csde1, Pkp2, Cct2, Apoe,
Cs, Pbxip1, Glce, Hadhb, Enah, B2m, Des, Arf1, Myl6, Tnxb, Ubb, Pfkp, Smg1, Rps7, Csrp3, Atp5pb, Cd36, Ybx1, Ctnnb1, Hspg2, Cfh, Mdh1, Spag9, Eif3a, Hspd1,
Atp5mc1, Rpl14, Ndrg2, Hspb7, Mbnl2, mt-Nd3, Hbb-bt, Lamb2, Tmbim1, Son, Ptp4a2, Adprhl1, Trp53inp2, Pdlim5, mt-Nd2, Xirp2, Atf5, Slc25a3, Kpnb1, Copa, Serinc3, Nmrk2, Utrn

Down-regulated or lower (499):
H2bc21, Tcaim, GM15662, Hand2, Gabrr2, Cabcoco1, Phyh, Tecrl, Plekhh1, Rbfox1, Zfp1003, Cacna2d1, Gm5708, P2rx6, Ift81, Rilp, Trabd2b, Myl2, Nfe2, Dbt, Pink1, Gstm7, Eci1, Atp5me, Gm8439,
Mlxipl, Fitm2, Zfp971, Lingo3, Vwa7, Lars2, Slc22a1, Aqp4, Epb41l3, Gm13835, Ctnna3, Fam131a, Fbp2, Gm44503, Gm44048, Pm20d1, Abat, Lpl, Prlr, Avpr1a, Kcnip2, Gpr22, Atp2a2, Cacnb2, Abcc9,
9030612E09Rik, Cox8b, Gm29427, Cadm4, Itgb1bp2, Synpo2, Slc10a4-ps, Retnla, Gm43744, Coq8a, Lrp1b, Apobec2, Lypd8l, Acot3, Echdc3, Myot, Gm10118, Ppara, Pdf, Pdp2, Erich3, Adcy9, Gm12792, Bckdha, Kif28,
Crybb1, Gm12097, Cacna1g, Ctf1, Gzmm, Pxmp2, Gm7889, Gpt, Acads, Plekhf1, C030005K15Rik, Tmc7, Fer1l6, Kdg4, D3Ertd751e, Gm10288, Acsl1, Aldh6a1, Wfdc1, Ttll1, Drd2, Pfkfb1, Vtn, Tenm2, Ankrd63,
Ckmt2, Aldh1l1, Phtf2, Lrrc3b, Wif1, Cngb3, Whrn, Atp1a2, Kcna1, Cyp3a13, Dbh, Dnaja1, Scn4a, Tac1, Myl3, Rps3a3, Casq1, Pfkm, Asb12, Noxred1, Spon2, Or6c220-ps1, Lrg1, Fam222a, Idh2,
Strip2, Smim5, Gfra1, AI593442, Rasgrp2, Gcdh, Mzb1, Ctla4, Colq, Gnmt, Mov10l1, Macrod1, B3galt2, Gpcpd1, Dhrs4, Lypd2, Asb5, Fndc5, Hspa1a, Tmem266, Igfals, Cryba4, Cdh22, Ryr2, Stambp-ps1,
Mtrnr2l7, Tesc, Hs3st5, D830039M14Rik, Gfra4, Sstr3, Etfdh, Adcy8, Wnt8b, Fam124b, Plxnb3, Gmpr, Svip, Ung, Dnajc28, Angpt1, Tppp, Gm14387, Ccl21d, H1f9, Hsph1, C4bp-ps1, Ybx2, Plk5, Fv1,
mt-Cytb, Hspa1b, GM17374, Cox7a1, Abca4, Sec31b, Cd3d, Rxrg, Epm2a, Gm6293, Ern2, Gm26956, Sh3rf2, Gm17230, Gm28661, Acsl6, Gm15712, Lpin1, Gm10780, Mtfp1, Pagr1a, Cntn5, Mmp15, Camk2b, Gm8113,
Eno3, mt-Co3, Art3, Mmut, Selenbp1, Slc28a2, Ndufs1, Mims1, Ccl11, Nipsnap2, Cpn2, Naprt, Ech1, Gmnn, Sorcs2, Ntmt2, Acaa2, Slc25a29, Mb, GM20671, Clcn1, Ddc, Srpk3, Pcp4, Mpped2,
GM17428, Adamts7, Gm31663, Ano5, Gm18666, GM20425, Ccdc117, Gm8652, Spata6l, Scara5, Tll2, Ppa2, Gm13841, Myh7b, Fsd2, Ackr3, Gm15425, Rasl10b, Uqcr11, Col11a2, Kcnj2, Ivd, Inka2, Rp1, Fgf1,
Col17a1, Tmprss13, Ramp1, Mybpc2, Acadm, Fbxo31, Mterf2, Plxnb1, Acyp2, Arhgap20, Ccl21a, Hadh, Ghr, Med12l, Ccdc7a, Trim7, Cmss1, RP24-274F20, Tlcd4, Celsr3, Zfp879, Sgo2a, Kcnv2, Phkg1, Armc2,
Cyp26b1, Gm29216, 3110067C02Rik, Fyco1, Msrb2, Sned1, Wnk2, Zfp612, Rgs2, Penk, Slc25a34, Slco5a1, Tmem25, Etl4, Rtl3, Thg1l, Sall4, Ubxn10, Sobp, Rtn4r, Fam81a, Irx2, Dnajb1, Asb15, Cux2,
Igsf1, RP24-285L8, Pnmt, Grb14, Ak1, Klhdc1, Gm19560, Gm14288, Perm1, Gm42584, Psg19, Tnnt1, Acot1, Gm14403, Sbk1, Yipf7, Klhl40, Mrgprh, Npas2, Cmya5, Gal3st2c, Nt5c1a, Fhod3, Cfap61, Eepd1,
Fn3k, Fah, Tcp11l2, Ca14, Lgals4, P2ry1, Ppm1k, Tcea3, Hnmt, Helt, RP23-385G14, Six1, Snai3, Chrna10, Cenpf, Pln, Tnni3, Dut, Agtpbp1, Rpl3l, Ccdc146, Acsm5, Adra1b, Cntn2, Efnb3,
Scgb1c1, Krt222, Cpt2, Gm14421, Gm18448, Asb14, Drc8, Ogdhl, Ky, Ptchd3, Scn4b, Ckm, Smco1, Or10h1b, Fgf18, Mitf, Mogat2, Prorp, C1qtnf4, Scn10a, Gm14890, Gm8210, Gstk1, Mindy4b-ps, Grm1,
Epha6, Pkia, Klhl23, Capn3, Gm14416, Tmod4, GM10571, Tecr, Cd28, Egf, Gm5620, Apol7b, Lrrc15, Fitm1, Aldh4a1, Tmem35a, Morc2b, Asb2, Lsmem1, Lrrc52, Bmal1, Gm14267, Timp4, Itgb6, Gm3055,
Gm8649, Hrc, Strit1, Irx4, Kcnd2, Dnaaf3, Plscr5, Lvrn, Rtn2, Lonrf2, Gatd3a, Lynx1, Ppip5k2, Grhl2, Irx1, Lrrc30, Gal3st3, Ceacam20, Zfp708, Pla2g5, Rab3a, Hhatl, Gm9923, A530016L24Rik, Camk2a,
Tmem65, Magix, Mif4gd, Dnai7, Rnf128, Rgs13, Rhbdl3, Adra1a, Slc36a2, Fhl2, Dcaf12l1, Dytn, Tuba8, Gm15626, Pkd2l2, Fgf16, Lrrc14b, Mme, Armh4, Limch1, Kbtbd13, Ret, Amph, Myo5c, Ces1d,
Frmpd3, Aldob, Lrtm1, Syt3, Art1, Sec14l5, Hopx, Maob, Slc60a2-ps2, Clec18a, Tmem82, Acat1, Actc1, D2hgdh, Sod2, Crhr2, Cpeb3, Abhd18, Cacng6, Bcl11b, Apbb1, Or5m3b, Acad12, Mgst3, Tmem150c,
Zfp970, Slc25a47, Gstp2, Slc2a12, Dhrs7c, Kbtbd3, Slc9a2, B330016D10Rik, Pik3r1, Slc22a3, Gm5069, Plin5, Mccc2, Phyhip, Gm28437, Gm826, Il15, Tnni3k, Myrfl, Fkbp4, Gm10146, Ldhd, Lgi1, Cox6c

Gene list: Mrpp3 Heart Knockout GSE83471
Study: GSE83471
